Organism: Homo sapiens
Source: Harmonizome dataset Tahoe Therapeutics Tahoe 100M Perturbation Atlas
Set type: drug perturbation
Association: gene-drug perturbation associations by differential expression of gene following drug perturbation
Measurement: gene expression by RNA-seq

Increased expression (100):
VCL LSAMP EXT1 PTPRD PLAT AKAP12 GBE1 BPTF TLE4 VMP1 ZSWIM6 HSP90AB1 NPAS2 FMN1 ACTG1 SYT1 SLC38A2 SEPTIN9 DIAPH2 BCAS3 TPM1 HSP90B1 PDE3A MYCN LRRFIP1
MACF1 ATXN1 HSP90AA1 ZBTB20 MYO1E THBS1 MCL1 MYH9 RAD51B TPT1 EGR1 ASPH INTS6 STAT3 TIMP3 PRKAR1A SENP6 SETBP1 PTPRK MBNL1 ZCCHC7 SVIL THSD4 CTNND1 FLT1
ZNF638 ATRX RPS3 ST6GALNAC3 PTPRM BDP1 NFE2L1 ITGA2 YAP1 LRFN5 SAMD4A TTC3 PLPP1 FERMT2 CRIM1 ENO1 PDLIM5 FNDC3A ACTN4 FAM107B FNIP1 MEF2A UBR5 CUX1 RBMS1
SLIT2 ANO6 PALM2AKAP2 RPS17 ASH1L CADM1 SNX14 FNDC3B SP100 DNAJC5 TAS2R14 VEGFA ZC3H11A NFAT5 HNRNPA2B1 TCF7L2 SET WWTR1 GLS2 DOCK5 EXOC4 TPR NPM1 CD55 CDH13

Decreased expression (100):
- DDX1 (DEAD-box helicase 1)
- IGF2 (insulin like growth factor 2)
- LPIN1 (lipin 1)
- RPS6 (ribosomal protein S6)
- NCAM2 (neural cell adhesion molecule 2)
- COL1A1 (collagen type I alpha 1 chain)
- RBMS3 (RNA binding motif single stranded interacting protein 3)
- HIF1A (hypoxia inducible factor 1 subunit alpha)
- GLI3 (GLI family zinc finger 3)
- TRIB2 (tribbles pseudokinase 2)
- TMSB10 (thymosin beta 10)
- AOPEP (aminopeptidase O (putative))
- TOP2A (DNA topoisomerase II alpha)
- DPH6 (diphthamine biosynthesis 6)
- RPS6KC1 (ribosomal protein S6 kinase C1)
- RBPJ (recombination signal binding protein for immunoglobulin kappa J region)
- TULP4 (TUB like protein 4)
- RPLP1 (ribosomal protein lateral stalk subunit P1)
- ANGPT1 (angiopoietin 1)
- LCORL (ligand dependent nuclear receptor corepressor like)
- LRP1B (LDL receptor related protein 1B)
- RPS19 (ribosomal protein S19)
- NPEPPS (aminopeptidase puromycin sensitive)
- NEK7 (NIMA related kinase 7)
- GOLGA4 (golgin A4)
- LMAN1 (lectin, mannose binding 1)
- RPL23 (ribosomal protein L23)
- CDH10 (cadherin 10)
- PTMA (prothymosin alpha)
- COL6A1 (collagen type VI alpha 1 chain)
- RPS5 (ribosomal protein S5)
- TNPO3 (transportin 3)
- ARID2 (AT-rich interaction domain 2)
- ARID4B (AT-rich interaction domain 4B)
- RAD21 (RAD21 cohesin complex component)
- AP3B1 (adaptor related protein complex 3 subunit beta 1)
- GARS1 (glycyl-tRNA synthetase 1)
- CEP95 (centrosomal protein 95)
- UBE2K (ubiquitin conjugating enzyme E2 K)
- RNF145 (ring finger protein 145)
- LMNA (lamin A/C)
- TENT5A (terminal nucleotidyltransferase 5A)
- RBL2 (RB transcriptional corepressor like 2)
- GATA3 (GATA binding protein 3)
- ADAR (adenosine deaminase RNA specific)
- MEIS2 (Meis homeobox 2)
- EDNRA (endothelin receptor type A)
- SEC63 (SEC63 protein translocation regulator)
- USP3 (ubiquitin specific peptidase 3)
- FBXL20 (F-box and leucine rich repeat protein 20)
- ARF1 (ARF GTPase 1)
- PPM1D (protein phosphatase, Mg2+/Mn2+ dependent 1D)
- BMPR2 (bone morphogenetic protein receptor type 2)
- FOXK2 (forkhead box K2)
- TAF1D (TATA-box binding protein associated factor, RNA polymerase I subunit D)
- DTNA (dystrobrevin alpha)
- CASC3 (CASC3 exon junction complex subunit)
- OGA (O-GlcNAcase)
- SOS1 (SOS Ras/Rac guanine nucleotide exchange factor 1)
- DACH2 (dachshund family transcription factor 2)
- RPLP0 (ribosomal protein lateral stalk subunit P0)
- MDM2 (MDM2 proto-oncogene)
- RPS29 (ribosomal protein S29)
- MARCHF6 (membrane associated ring-CH-type finger 6)
- PDS5B (PDS5 cohesin associated factor B)
- XPO1 (exportin 1)
- CD36 (CD36 molecule (CD36 blood group))
- CDC27 (cell division cycle 27)
- ANXA2 (annexin A2)
- PHIP (PHIP subunit of CUL4-Ring ligase complex)
- GPHN (gephyrin)
- CCDC50 (coiled-coil domain containing 50)
- MARCHF7 (membrane associated ring-CH-type finger 7)
- P4HB (prolyl 4-hydroxylase subunit beta)
- RPS14 (ribosomal protein S14)
- RPL8 (ribosomal protein L8)
- IGFBP3 (insulin like growth factor binding protein 3)
- SSR2 (signal sequence receptor subunit 2)
- NRG1 (neuregulin 1)
- RUNX1T1 (RUNX1 partner transcriptional co-repressor 1)
- RLF (RLF zinc finger)
- CADM2 (cell adhesion molecule 2)
- CENPF (centromere protein F)
- HMGB1 (high mobility group box 1)
- MAP4 (microtubule associated protein 4)
- ZMAT3 (zinc finger matrin-type 3)
- PHKB (phosphorylase kinase regulatory subunit beta)
- MAP1B (microtubule associated protein 1B)
- KMT2C (lysine methyltransferase 2C)
- TUBB (tubulin beta class I)
- TOB1 (transducer of ERBB2, 1)
- INTS2 (integrator complex subunit 2)
- HNRNPD (heterogeneous nuclear ribonucleoprotein D)
- NME2 (NME/NM23 nucleoside diphosphate kinase 2)
- HOOK2 (hook microtubule tethering protein 2)
- SNU13 (small nuclear ribonucleoprotein 13)
- PABPC1 (poly(A) binding protein cytoplasmic 1)
- MNAT1 (MNAT1 component of CDK activating kinase)
- GNAS (GNAS complex locus)
- MORF4L1 (mortality factor 4 like 1)

Set: Gemfibrozil_CHP-212
Gemfibrozil perturbation in CHP-212 cell line (Tahoe Therapeutics)
